Gene list: Down-regulated Soluble Proteins In Hippocampus Of 5 Wk R6/2 Mice PXD004973
Species: Homo sapiens
Database: Enrichr library HDSigDB Human 2021
Set type: gene signatures collected for Huntington's disease research
Resource: https://www.hdinhd.org/

Genes (75):
- ABHD15 (abhydrolase domain containing 15)
- ACP1 (acid phosphatase 1)
- ADGRL3 (adhesion G protein-coupled receptor L3)
- AOAH (acyloxyacyl hydrolase)
- APLP1 (amyloid beta precursor like protein 1)
- ARFGAP1 (ARF GTPase activating protein 1)
- ARFGAP3 (ARF GTPase activating protein 3)
- ARL16 (ARF like GTPase 16)
- ARPC1B (actin related protein 2/3 complex subunit 1B)
- ASAP1 (ArfGAP with SH3 domain, ankyrin repeat and PH domain 1)
- AUP1 (AUP1 lipid droplet regulating VLDL assembly factor)
- BCAR1 (BCAR1 scaffold protein, Cas family member)
- BTBD7 (BTB domain containing 7)
- CAMK2D (calcium/calmodulin dependent protein kinase II delta)
- CCNDBP1 (cyclin D1 binding protein 1)
- CEP164 (centrosomal protein 164)
- CEPT1 (choline/ethanolamine phosphotransferase 1)
- CLIP1 (CAP-Gly domain containing linker protein 1)
- DCTPP1 (dCTP pyrophosphatase 1)
- DMAC1 (distal membrane arm assembly component 1)
- DUS2 (dihydrouridine synthase 2)
- EEF1D (eukaryotic translation elongation factor 1 delta)
- ESRRG (estrogen related receptor gamma)
- FAM219A (family with sequence similarity 219 member A)
- FER (FER tyrosine kinase)
- FHIP1B (FHF complex subunit HOOK interacting protein 1B)
- FKBP1A (FKBP prolyl isomerase 1A)
- FKBP1C (FKBP prolyl isomerase family member 1C)
- GALNT1 (polypeptide N-acetylgalactosaminyltransferase 1)
- GALNT13 (polypeptide N-acetylgalactosaminyltransferase 13)
- GAS6 (growth arrest specific 6)
- GOLGA7B (golgin A7 family member B)
- H3C13 (H3 clustered histone 13)
- H3C14 (H3 clustered histone 14)
- H3C15 (H3 clustered histone 15)
- H3C2 (H3 clustered histone 2)
- HRH3 (histamine receptor H3)
- ISG20L2 (interferon stimulated exonuclease gene 20 like 2)
- KIAA1217 (KIAA1217)
- KRT23 (keratin 23)
- LSS (lanosterol synthase)
- MIER1 (MIER1 transcriptional regulator)
- MVK (mevalonate kinase)
- NAA38 (N-alpha-acetyltransferase 38, NatC auxiliary subunit)
- NME6 (NME/NM23 nucleoside diphosphate kinase 6)
- NRP2 (neuropilin 2)
- NUBP2 (NUBP iron-sulfur cluster assembly factor 2, cytosolic)
- PDS5A (PDS5 cohesin associated factor A)
- PEX5L (peroxisomal biogenesis factor 5 like)
- PKP4 (plakophilin 4)
- PLBD2 (phospholipase B domain containing 2)
- PLPPR3 (phospholipid phosphatase related 3)
- PMVK (phosphomevalonate kinase)
- PRKRIP1 (PRKR interacting protein 1)
- PTOV1 (PTOV1 extended AT-hook containing adaptor protein)
- RAB39A (RAB39A, member RAS oncogene family)
- RALGAPB (Ral GTPase activating protein non-catalytic subunit beta)
- RBKS (ribokinase)
- RIOX1 (ribosomal oxygenase 1)
- RPA2 (replication protein A2)
- RPP25L (ribonuclease P/MRP subunit p25 like)
- SH2B2 (SH2B adaptor protein 2)
- SKIL (SKI like proto-oncogene)
- SLC39A7 (solute carrier family 39 member 7)
- STX5 (syntaxin 5)
- TNC (tenascin C)
- TRA2A (transformer 2 alpha homolog)
- TSLIG3A (tRNA splicing ligase complex subunit 3A)
- UNC13A (unc-13 homolog A)
- WIZ (WIZ zinc finger)
- YBX3 (Y-box binding protein 3)
- YWHAE (tyrosine 3-monooxygenase/tryptophan 5-monooxygenase activation protein epsilon)
- ZFAND2B (zinc finger AN1-type containing 2B)
- ZFYVE27 (zinc finger FYVE-type containing 27)
- ZNF428 (zinc finger protein 428)
